Screen: Gene activation affects response to toxin in K-562, CTx-DTA 0.4 nM
Species: Homo sapiens
Database: BioGRID ORCS
Description: Phenotypic readout: cell proliferation|negative rho scores indicate activation of the gene has a sensitizing effect on cells exposed to CTx-DTA, positive who scores indicate activation of the gene has a protective effect on cells exposed to CTx-DTA
Cells: K-562 (Chronic Myeloid Leukemia Cell Line)
Setup: Toxin Exposure, 10 Days, CTx-DTA 0.4 nM
Phenotype: response to toxin
Library: CRISPRa (Weissman, 2014) (CRISPRa, activation, sunCas9)
Format: Pool, positive and negative selection
Genes scored: 15977
Analysis: Log2 Fold Change (L2FC)
Study: Gilbert LA (2014), PMID 25307932

Hits (132):
- PRTG (protogenin): Rho (Log2e Treated vs. Untreated) 0.712
- IGDCC3 (immunoglobulin superfamily DCC subclass member 3): Rho (Log2e Treated vs. Untreated) 0.568
- RNF213 (ring finger protein 213): Rho (Log2e Treated vs. Untreated) 0.566
- GAL3ST1 (galactose-3-O-sulfotransferase 1): Rho (Log2e Treated vs. Untreated) 0.549
- SERPINH1 (serpin family H member 1): Rho (Log2e Treated vs. Untreated) 0.533
- TGFBR2 (transforming growth factor beta receptor 2): Rho (Log2e Treated vs. Untreated) 0.51
- ITM2B (integral membrane protein 2B): Rho (Log2e Treated vs. Untreated) 0.469
- ZBTB2 (zinc finger and BTB domain containing 2): Rho (Log2e Treated vs. Untreated) 0.467
- CDKN1C (cyclin dependent kinase inhibitor 1C): Rho (Log2e Treated vs. Untreated) 0.434
- B3GNT5 (UDP-GlcNAc:betaGal beta-1,3-N-acetylglucosaminyltransferase 5): Rho (Log2e Treated vs. Untreated) 0.417
- GATA1 (GATA binding protein 1): Rho (Log2e Treated vs. Untreated) 0.414
- PGC (progastricsin): Rho (Log2e Treated vs. Untreated) 0.398
- PPP1R3B (protein phosphatase 1 regulatory subunit 3B): Rho (Log2e Treated vs. Untreated) 0.392
- KLF1 (KLF transcription factor 1): Rho (Log2e Treated vs. Untreated) 0.387
- UBTF (upstream binding transcription factor): Rho (Log2e Treated vs. Untreated) 0.375
- HNF4A (hepatocyte nuclear factor 4 alpha): Rho (Log2e Treated vs. Untreated) 0.363
- TIGD4 (tigger transposable element derived 4): Rho (Log2e Treated vs. Untreated) 0.334
- MCOLN3 (mucolipin TRP cation channel 3): Rho (Log2e Treated vs. Untreated) 0.329
- WDR5 (WD repeat domain 5): Rho (Log2e Treated vs. Untreated) 0.313
- TBX2 (T-box transcription factor 2): Rho (Log2e Treated vs. Untreated) 0.308
- TBX3 (T-box transcription factor 3): Rho (Log2e Treated vs. Untreated) 0.304
- ST3GAL6 (ST3 beta-galactoside alpha-2,3-sialyltransferase 6): Rho (Log2e Treated vs. Untreated) 0.296
- INTS15 (integrator complex subunit 15): Rho (Log2e Treated vs. Untreated) 0.295
- GLG1 (golgi glycoprotein 1): Rho (Log2e Treated vs. Untreated) 0.292
- TFAP2A (transcription factor AP-2 alpha): Rho (Log2e Treated vs. Untreated) 0.282
- DNAJC21 (DnaJ heat shock protein family (Hsp40) member C21): Rho (Log2e Treated vs. Untreated) 0.281
- CPD (carboxypeptidase D): Rho (Log2e Treated vs. Untreated) 0.281
- ST3GAL2 (ST3 beta-galactoside alpha-2,3-sialyltransferase 2): Rho (Log2e Treated vs. Untreated) 0.275
- TMEM263 (transmembrane protein 263): Rho (Log2e Treated vs. Untreated) 0.274
- MED12L (mediator complex subunit 12L): Rho (Log2e Treated vs. Untreated) 0.273
- MKNK2 (MAPK interacting serine/threonine kinase 2): Rho (Log2e Treated vs. Untreated) 0.265
- BCORL1 (BCL6 corepressor like 1): Rho (Log2e Treated vs. Untreated) 0.261
- VPS54 (VPS54 subunit of GARP complex): Rho (Log2e Treated vs. Untreated) 0.255
- CPM (carboxypeptidase M): Rho (Log2e Treated vs. Untreated) 0.253
- ADM (adrenomedullin): Rho (Log2e Treated vs. Untreated) 0.248
- TPST2 (tyrosylprotein sulfotransferase 2): Rho (Log2e Treated vs. Untreated) 0.241
- EP300 (EP300 lysine acetyltransferase): Rho (Log2e Treated vs. Untreated) 0.237
- APOC4 (apolipoprotein C4): Rho (Log2e Treated vs. Untreated) 0.236
- CSNK1G2 (casein kinase 1 gamma 2): Rho (Log2e Treated vs. Untreated) 0.236
- SLC30A10 (solute carrier family 30 member 10): Rho (Log2e Treated vs. Untreated) 0.236
- RC3H1 (ring finger and CCCH-type domains 1): Rho (Log2e Treated vs. Untreated) 0.229
- INO80 (INO80 complex ATPase subunit): Rho (Log2e Treated vs. Untreated) 0.228
- SERTAD1 (SERTA domain containing 1): Rho (Log2e Treated vs. Untreated) 0.225
- MFGE8 (milk fat globule EGF and factor V/VIII domain containing): Rho (Log2e Treated vs. Untreated) 0.223
- SORT1 (sortilin 1): Rho (Log2e Treated vs. Untreated) 0.222
- HADHA (hydroxyacyl-CoA dehydrogenase trifunctional multienzyme complex subunit alpha): Rho (Log2e Treated vs. Untreated) 0.217
- TFAP2C (transcription factor AP-2 gamma): Rho (Log2e Treated vs. Untreated) 0.217
- GFPT2 (glutamine--fructose-6-phosphate transaminase 2): Rho (Log2e Treated vs. Untreated) 0.217
- FMNL1 (formin like 1): Rho (Log2e Treated vs. Untreated) 0.216
- GIPR (gastric inhibitory polypeptide receptor): Rho (Log2e Treated vs. Untreated) 0.215
- CAP1 (cyclase associated actin cytoskeleton regulatory protein 1): Rho (Log2e Treated vs. Untreated) 0.214
- CSNK2A1 (casein kinase 2 alpha 1): Rho (Log2e Treated vs. Untreated) 0.213
- FOXL2NB (FOXL2 neighbor): Rho (Log2e Treated vs. Untreated) 0.212
- THEM4 (thioesterase superfamily member 4): Rho (Log2e Treated vs. Untreated) 0.212
- IGDCC4 (immunoglobulin superfamily DCC subclass member 4): Rho (Log2e Treated vs. Untreated) 0.211
- SERPIND1 (serpin family D member 1): Rho (Log2e Treated vs. Untreated) 0.211
- YAP1 (Yes1 associated transcriptional regulator): Rho (Log2e Treated vs. Untreated) 0.211
- PLCH1 (phospholipase C eta 1): Rho (Log2e Treated vs. Untreated) 0.211
- CDH5 (cadherin 5): Rho (Log2e Treated vs. Untreated) 0.21
- ATL1 (atlastin GTPase 1): Rho (Log2e Treated vs. Untreated) 0.21
- DOC2A (double C2 domain alpha): Rho (Log2e Treated vs. Untreated) 0.209
- LYST (lysosomal trafficking regulator): Rho (Log2e Treated vs. Untreated) 0.208
- ACVR2A (activin A receptor type 2A): Rho (Log2e Treated vs. Untreated) 0.208
- BAG4 (BAG cochaperone 4): Rho (Log2e Treated vs. Untreated) 0.207
- B4GALT1 (beta-1,4-galactosyltransferase 1): Rho (Log2e Treated vs. Untreated) 0.207
- WNK3 (WNK lysine deficient protein kinase 3): Rho (Log2e Treated vs. Untreated) 0.207
- TMEM165 (transmembrane protein 165): Rho (Log2e Treated vs. Untreated) 0.206
- P3H4 (prolyl 3-hydroxylase family member 4 (inactive)): Rho (Log2e Treated vs. Untreated) 0.206
- HTT (huntingtin): Rho (Log2e Treated vs. Untreated) 0.206
- NEFM (neurofilament medium chain): Rho (Log2e Treated vs. Untreated) 0.206
- CDKN1B (cyclin dependent kinase inhibitor 1B): Rho (Log2e Treated vs. Untreated) 0.206
- MEMO1 (mediator of cell motility 1): Rho (Log2e Treated vs. Untreated) 0.205
- SSBP3 (single stranded DNA binding protein 3): Rho (Log2e Treated vs. Untreated) 0.205
- CBL (Cbl proto-oncogene): Rho (Log2e Treated vs. Untreated) 0.205
- PRDM1 (PR/SET domain 1): Rho (Log2e Treated vs. Untreated) 0.203
- SOX30 (SRY-box transcription factor 30): Rho (Log2e Treated vs. Untreated) 0.201
- TIMCC (TIM double twin CX3C motif chaperone): Rho (Log2e Treated vs. Untreated) -0.201
- SLC3A2 (solute carrier family 3 member 2): Rho (Log2e Treated vs. Untreated) -0.201
- MAT2A (methionine adenosyltransferase 2A): Rho (Log2e Treated vs. Untreated) -0.203
- CGN (cingulin): Rho (Log2e Treated vs. Untreated) -0.205
- LHX1 (LIM homeobox 1): Rho (Log2e Treated vs. Untreated) -0.205
- QPCTL (glutaminyl-peptide cyclotransferase like): Rho (Log2e Treated vs. Untreated) -0.206
- TEX30 (testis expressed 30): Rho (Log2e Treated vs. Untreated) -0.206
- RGL2 (ral guanine nucleotide dissociation stimulator like 2): Rho (Log2e Treated vs. Untreated) -0.207
- RUNX1T1 (RUNX1 partner transcriptional co-repressor 1): Rho (Log2e Treated vs. Untreated) -0.208
- ITPR3 (inositol 1,4,5-trisphosphate receptor type 3): Rho (Log2e Treated vs. Untreated) -0.21
- HOXB9 (homeobox B9): Rho (Log2e Treated vs. Untreated) -0.21
- SOS1 (SOS Ras/Rac guanine nucleotide exchange factor 1): Rho (Log2e Treated vs. Untreated) -0.212
- UBXN8 (UBX domain protein 8): Rho (Log2e Treated vs. Untreated) -0.213
- KIF18B (kinesin family member 18B): Rho (Log2e Treated vs. Untreated) -0.214
- NR2F2 (nuclear receptor subfamily 2 group F member 2): Rho (Log2e Treated vs. Untreated) -0.216
- SLC7A2 (solute carrier family 7 member 2): Rho (Log2e Treated vs. Untreated) -0.217
- POU3F2 (POU class 3 homeobox 2): Rho (Log2e Treated vs. Untreated) -0.218
- AP1B1 (adaptor related protein complex 1 subunit beta 1): Rho (Log2e Treated vs. Untreated) -0.219
- PHF3 (PHD finger protein 3): Rho (Log2e Treated vs. Untreated) -0.22
- EHBP1 (EH domain binding protein 1): Rho (Log2e Treated vs. Untreated) -0.222
- SLC25A15 (solute carrier family 25 member 15): Rho (Log2e Treated vs. Untreated) -0.222
- ST3GAL5 (ST3 beta-galactoside alpha-2,3-sialyltransferase 5): Rho (Log2e Treated vs. Untreated) -0.222
- OTX1 (orthodenticle homeobox 1): Rho (Log2e Treated vs. Untreated) -0.225
- TSC22D1 (TSC22 domain family member 1): Rho (Log2e Treated vs. Untreated) -0.226
- GPR35 (G protein-coupled receptor 35): Rho (Log2e Treated vs. Untreated) -0.227
- MAPK1 (mitogen-activated protein kinase 1): Rho (Log2e Treated vs. Untreated) -0.231
- OSR2 (odd-skipped related transciption factor 2): Rho (Log2e Treated vs. Untreated) -0.236
- ARID1A (AT-rich interaction domain 1A): Rho (Log2e Treated vs. Untreated) -0.237
- ZC3H18 (zinc finger CCCH-type containing 18): Rho (Log2e Treated vs. Untreated) -0.239
- PITX1 (paired like homeodomain 1): Rho (Log2e Treated vs. Untreated) -0.24
- ELF2 (E74 like ETS transcription factor 2): Rho (Log2e Treated vs. Untreated) -0.242
- SETD1B (SET domain containing 1B, histone lysine methyltransferase): Rho (Log2e Treated vs. Untreated) -0.243
- TEX19 (testis expressed 19): Rho (Log2e Treated vs. Untreated) -0.243
- B4GALNT1 (beta-1,4-N-acetyl-galactosaminyltransferase 1): Rho (Log2e Treated vs. Untreated) -0.251
- GTF2I (general transcription factor IIi): Rho (Log2e Treated vs. Untreated) -0.254
- PHF23 (PHD finger protein 23): Rho (Log2e Treated vs. Untreated) -0.264
- HIP1R (huntingtin interacting protein 1 related): Rho (Log2e Treated vs. Untreated) -0.264
- KDELR1 (KDEL endoplasmic reticulum protein retention receptor 1): Rho (Log2e Treated vs. Untreated) -0.266
- IRF1 (interferon regulatory factor 1): Rho (Log2e Treated vs. Untreated) -0.267
- KMT2A (lysine methyltransferase 2A): Rho (Log2e Treated vs. Untreated) -0.268
- ELF4 (E74 like ETS transcription factor 4): Rho (Log2e Treated vs. Untreated) -0.281
- ZBTB10 (zinc finger and BTB domain containing 10): Rho (Log2e Treated vs. Untreated) -0.286
- INPP5J (inositol polyphosphate-5-phosphatase J): Rho (Log2e Treated vs. Untreated) -0.296
- VPS52 (VPS52 subunit of GARP complex): Rho (Log2e Treated vs. Untreated) -0.306
- CRTC2 (CREB regulated transcription coactivator 2): Rho (Log2e Treated vs. Untreated) -0.307
- MARCKSL1 (MARCKS like 1): Rho (Log2e Treated vs. Untreated) -0.318
- CRYBA2 (crystallin beta A2): Rho (Log2e Treated vs. Untreated) -0.322
- NACAD (NAC alpha domain containing): Rho (Log2e Treated vs. Untreated) -0.325
- IKZF3 (IKAROS family zinc finger 3): Rho (Log2e Treated vs. Untreated) -0.326
- FEV (FEV transcription factor, ETS family member): Rho (Log2e Treated vs. Untreated) -0.342
- SNRPD1 (small nuclear ribonucleoprotein D1 polypeptide): Rho (Log2e Treated vs. Untreated) -0.346
- CBFA2T3 (CBFA2/RUNX1 partner transcriptional co-repressor 3): Rho (Log2e Treated vs. Untreated) -0.346
- KDELR2 (KDEL endoplasmic reticulum protein retention receptor 2): Rho (Log2e Treated vs. Untreated) -0.351
- ETS2 (ETS proto-oncogene 2, transcription factor): Rho (Log2e Treated vs. Untreated) -0.374
- CRTC3 (CREB regulated transcription coactivator 3): Rho (Log2e Treated vs. Untreated) -0.711
- B3GALT4 (beta-1,3-galactosyltransferase 4): Rho (Log2e Treated vs. Untreated) -0.751
